Gene list: Dexmedetomidine_NCI-H2347
Species: Homo sapiens
Database: Harmonizome dataset Tahoe Therapeutics Tahoe 100M Perturbation Atlas
Description: Dexmedetomidine perturbation in NCI-H2347 cell line (Tahoe Therapeutics)
Set type: drug perturbation
Association: gene-drug perturbation associations by differential expression of gene following drug perturbation
Measurement: gene expression by RNA-seq

Increased expression (100):
POTEF, NDRG1, PABPC1, BHLHE40, MT2A, ERO1A, FTL, HSPA5, HSP90B1, TOP2A, GAPDH, RBM25, HMGA1, GOLGA4, CCNL1, MAL2, NAMPT, RNF145, FOSL1, DDIT4, EEF2, TSC22D2, RPS19, RPS3, NAP1L1,
SREK1, MARCHF6, ELF3, RBM39, FN1, UGCG, HNRNPA1, PABPN1, SLC38A1, SLC2A1, MATR3, LAMB3, YBX3, MSMO1, UPP1, EEF1A1, TAF1D, SDC4, TOP1, NUCKS1, NFKBIA, G0S2, RPL5, FLNA, MUC1,
G2E3, LUC7L3, PRRC2C, ZNF292, RPS12, HIF1A, FDFT1, TRA2B, NACA, PCBP2, PELI1, TUBB4B, PTP4A2, TNIP1, CALR, GARS1, USP3, NFKBIZ, SCD, DHX9, RLF, BRD2, RPL17-C18orf32, RTN4, RPL11,
UBA6, AREG, HSPA8, LENG8, HILPDA, HSP90AB1, PPP2R2A, HMGB2, EWSR1, ANLN, NUP54, YBX1, NUP58, PNISR, CCNI, TUBA1B, SMG7, PPDPF, NCKAP1, RIPK2, WTAP, EIF1, RPL32, KTN1, NOP58

Decreased expression (100):
- ITGA2 (integrin subunit alpha 2)
- LPP (LIM domain containing preferred translocation partner in lipoma)
- SAMD4A (sterile alpha motif domain containing 4A)
- EXT1 (exostosin glycosyltransferase 1)
- ZSWIM6 (zinc finger SWIM-type containing 6)
- FBXO32 (F-box protein 32)
- LIMCH1 (LIM and calponin homology domains 1)
- IGFBP3 (insulin like growth factor binding protein 3)
- PARP14 (poly(ADP-ribose) polymerase family member 14)
- GRB10 (growth factor receptor bound protein 10)
- LMO7 (LIM domain 7)
- DSPP (dentin sialophosphoprotein)
- ACTG1 (actin gamma 1)
- PDLIM5 (PDZ and LIM domain 5)
- CANX (calnexin)
- EFNA5 (ephrin A5)
- STAT1 (signal transducer and activator of transcription 1)
- DSG2 (desmoglein 2)
- ERBIN (erbb2 interacting protein)
- GOLGB1 (golgin B1)
- SQSTM1 (sequestosome 1)
- RAB11FIP1 (RAB11 family interacting protein 1)
- IFI27 (interferon alpha inducible protein 27)
- VCL (vinculin)
- RAI14 (retinoic acid induced 14)
- INPP4B (inositol polyphosphate-4-phosphatase type II B)
- RNF213 (ring finger protein 213)
- CCND1 (cyclin D1)
- DTNA (dystrobrevin alpha)
- AKAP13 (A-kinase anchoring protein 13)
- PTK2 (protein tyrosine kinase 2)
- IFI16 (interferon gamma inducible protein 16)
- DDX60 (DExD/H-box helicase 60)
- ARHGEF3 (Rho guanine nucleotide exchange factor 3)
- ZBTB20 (zinc finger and BTB domain containing 20)
- AHNAK (AHNAK nucleoprotein)
- MX2 (MX dynamin like GTPase 2)
- IFI6 (interferon alpha inducible protein 6)
- TPM4 (tropomyosin 4)
- FNIP1 (folliculin interacting protein 1)
- FNDC3B (fibronectin type III domain containing 3B)
- ALCAM (activated leukocyte cell adhesion molecule)
- MYO1E (myosin IE)
- P4HA1 (prolyl 4-hydroxylase subunit alpha 1)
- MAP3K13 (mitogen-activated protein kinase kinase kinase 13)
- EIF2AK2 (eukaryotic translation initiation factor 2 alpha kinase 2)
- SEC31A (SEC31 homolog A, COPII component)
- KRT7 (keratin 7)
- DDX60L (DExD/H-box 60 like)
- RALGPS2 (Ral GEF with PH domain and SH3 binding motif 2)
- MYO6 (myosin VI)
- SVIL (supervillin)
- MACF1 (microtubule actin crosslinking factor 1)
- ASH1L (ASH1 like histone lysine methyltransferase)
- GBE1 (1,4-alpha-glucan branching enzyme 1)
- PLSCR1 (phospholipid scramblase 1)
- ABCA1 (ATP binding cassette subfamily A member 1)
- MCU (mitochondrial calcium uniporter)
- UBE2H (ubiquitin conjugating enzyme E2 H)
- TMSB4X (thymosin beta 4 X-linked)
- TRIO (trio Rho guanine nucleotide exchange factor)
- YWHAZ (tyrosine 3-monooxygenase/tryptophan 5-monooxygenase activation protein zeta)
- TANC2 (tetratricopeptide repeat, ankyrin repeat and coiled-coil containing 2)
- MX1 (MX dynamin like GTPase 1)
- ARIH1 (ariadne RBR E3 ubiquitin protein ligase 1)
- TTC3 (tetratricopeptide repeat domain 3)
- RPL35A (ribosomal protein L35a)
- PGBD5 (piggyBac transposable element derived 5)
- ARHGAP5 (Rho GTPase activating protein 5)
- TM4SF1 (transmembrane 4 L six family member 1)
- CD109 (CD109 molecule)
- F3 (coagulation factor III, tissue factor)
- ANKIB1 (ankyrin repeat and IBR domain containing 1)
- PATJ (PATJ crumbs cell polarity complex component)
- SH3KBP1 (SH3 domain containing kinase binding protein 1)
- ETV6 (ETS variant transcription factor 6)
- ARHGAP20 (Rho GTPase activating protein 20)
- ANKRD17 (ankyrin repeat domain 17)
- MAML2 (mastermind like transcriptional coactivator 2)
- FBXO34 (F-box protein 34)
- MACC1 (MET transcriptional regulator MACC1)
- PALLD (palladin, cytoskeletal associated protein)
- CTSB (cathepsin B)
- RBM47 (RNA binding motif protein 47)
- MBOAT2 (membrane bound glycerophospholipid O-acyltransferase 2)
- ABL2 (ABL proto-oncogene 2, non-receptor tyrosine kinase)
- CTNNA1 (catenin alpha 1)
- TEAD1 (TEA domain transcription factor 1)
- CD55 (CD55 molecule (Cromer blood group))
- MAP1B (microtubule associated protein 1B)
- RASAL2 (RAS protein activator like 2)
- MICAL3 (microtubule associated monooxygenase, calponin and LIM domain containing 3)
- DYNC1H1 (dynein cytoplasmic 1 heavy chain 1)
- KDM2A (lysine demethylase 2A)
- SPATS2L (spermatogenesis associated serine rich 2 like)
- HNRNPC (heterogeneous nuclear ribonucleoprotein C)
- PICALM (phosphatidylinositol binding clathrin assembly protein)
- TPT1 (tumor protein, translationally-controlled 1)
- SCFD1 (sec1 family domain containing 1)
- TIMP2 (TIMP metallopeptidase inhibitor 2)
